# Anethole trithione_Panc 03.27

Organism: Homo sapiens
Source: Harmonizome dataset Tahoe Therapeutics Tahoe 100M Perturbation Atlas
Set type: drug perturbation
Association: gene-drug perturbation associations by differential expression of gene following drug perturbation
Measurement: gene expression by RNA-seq

Anethole trithione perturbation in Panc 03.27 cell line (Tahoe Therapeutics)

Increased expression (100):
TPT1, LMO7, LAMB3, TMSB4X, MACF1, ABTB2, ITGA2, LAMC2, MYH9, RNF213, HLA-B, ACTG1, AHNAK, LAMA4, SQSTM1, PARP14, PABPC1, PLEC, KRT18, DSPP, SMAD3, TRIO, SVIL, PTMA, HSP90AB1,
DSG2, ZSWIM6, CD44, INTS6, DDX5, YWHAZ, MAP4K4, CALM2, TXNIP, MYO1E, ARHGAP5, RPS6, AGAP1, CANX, KRT8, CTNNA1, MYO5B, FN1, RPS3, HSPA5, PLAUR, HSP90AA1, STAT1, SEPTIN9, FMNL2,
NAV2, ADAMTS9, SH3KBP1, CTBP2, LPP, HNRNPH1, TMSB10, HIVEP2, EXT1, KRT7, APLP2, HNRNPA2B1, KRT19, SPTBN1, SMOC1, RPL19, BACE2, AFDN, RIMKLB, FNDC3B, IGF2BP2, DYNC1H1, TJP1, DSCAM, TM4SF1,
UBE2H, APP, MAML2, RPS8, G0S2, EZR, ZBTB20, SAMD4A, SPTAN1, RPL23, PATJ, PPP6R3, HSP90B1, SLC35F3, SP100, RPL37A, CD59, IMMP2L, JARID2, MYL6, RPS21, RPL37, GAPDH, HSPA8, EMP1

Decreased expression (100):
- POTEF (POTE ankyrin domain family member F)
- GPRC5A (G protein-coupled receptor class C group 5 member A)
- FTH1 (ferritin heavy chain 1)
- HMGA1 (high mobility group AT-hook 1)
- FOSL1 (FOS like 1, AP-1 transcription factor subunit)
- TAPBP (TAP binding protein)
- PPDPF (pancreatic progenitor cell differentiation and proliferation factor)
- IGFBP3 (insulin like growth factor binding protein 3)
- AKAP9 (A-kinase anchoring protein 9)
- ATP11B (ATPase phospholipid transporting 11B (putative))
- DLG1 (discs large MAGUK scaffold protein 1)
- CCNL1 (cyclin L1)
- PCBP2 (poly(rC) binding protein 2)
- EGR1 (early growth response 1)
- RBMS2 (RNA binding motif single stranded interacting protein 2)
- TXNRD1 (thioredoxin reductase 1)
- ECT2 (epithelial cell transforming 2)
- TMEM123 (transmembrane protein 123)
- LAMA5 (laminin subunit alpha 5)
- DLC1 (DLC1 Rho GTPase activating protein)
- MUC4 (mucin 4, cell surface associated)
- DIAPH3 (diaphanous related formin 3)
- GOLGA4 (golgin A4)
- SMC4 (structural maintenance of chromosomes 4)
- ADAM9 (ADAM metallopeptidase domain 9)
- DPYD (dihydropyrimidine dehydrogenase)
- PALS2 (protein associated with LIN7 2, MAGUK p55 family member)
- TSC22D2 (TSC22 domain family member 2)
- TINAGL1 (tubulointerstitial nephritis antigen like 1)
- SRP54 (signal recognition particle 54)
- USP3 (ubiquitin specific peptidase 3)
- UGCG (UDP-glucose ceramide glucosyltransferase)
- TOP2A (DNA topoisomerase II alpha)
- CD46 (CD46 molecule)
- LRRFIP2 (LRR binding FLII interacting protein 2)
- ARHGAP29 (Rho GTPase activating protein 29)
- RTN4 (reticulon 4)
- ADGRF1 (adhesion G protein-coupled receptor F1)
- TGM2 (transglutaminase 2)
- MINDY2 (MINDY lysine 48 deubiquitinase 2)
- TFG (trafficking from ER to golgi regulator)
- NUP58 (nucleoporin 58)
- MIS18BP1 (MIS18 binding protein 1)
- ANXA3 (annexin A3)
- LSM14A (LSM14A mRNA processing body assembly factor)
- SRRM1 (serine and arginine repetitive matrix 1)
- PTPN12 (protein tyrosine phosphatase non-receptor type 12)
- ANKRD28 (ankyrin repeat domain 28)
- MAP2K4 (mitogen-activated protein kinase kinase 4)
- SREK1 (splicing regulatory glutamic acid and lysine rich protein 1)
- SERPINA3 (serpin family A member 3)
- ATN1 (atrophin 1)
- PLP2 (proteolipid protein 2)
- CSPP1 (centrosome and spindle pole associated protein 1)
- RBPJ (recombination signal binding protein for immunoglobulin kappa J region)
- PROSER2 (proline and serine rich 2)
- SNX13 (sorting nexin 13)
- ANP32B (acidic nuclear phosphoprotein 32 family member B)
- G2E3 (G2/M-phase specific E3 ubiquitin protein ligase)
- PHC3 (polyhomeotic homolog 3)
- ITGB4 (integrin subunit beta 4)
- UBA6 (ubiquitin like modifier activating enzyme 6)
- BAG6 (BAG cochaperone 6)
- PRRG1 (proline rich and Gla domain 1)
- NDFIP2 (Nedd4 family interacting protein 2)
- CAV2 (caveolin 2)
- RNF145 (ring finger protein 145)
- BHLHE40 (basic helix-loop-helix family member e40)
- KIF2A (kinesin family member 2A)
- RIPK2 (receptor interacting serine/threonine kinase 2)
- SLC30A7 (solute carrier family 30 member 7)
- PDLIM5 (PDZ and LIM domain 5)
- SERPINA1 (serpin family A member 1)
- CDK8 (cyclin dependent kinase 8)
- RFX7 (regulatory factor X7)
- DHFR (dihydrofolate reductase)
- PIK3C2A (phosphatidylinositol-4-phosphate 3-kinase catalytic subunit type 2 alpha)
- UFM1 (ubiquitin fold modifier 1)
- PSMA1 (proteasome 20S subunit alpha 1)
- MTMR1 (myotubularin related protein 1)
- C1orf52 (chromosome 1 open reading frame 52)
- IL1RAP (interleukin 1 receptor accessory protein)
- SPIN4 (spindlin family member 4)
- DENND4A (DENN domain containing 4A)
- CLDN4 (claudin 4)
- PTEN (phosphatase and tensin homolog)
- AVL9 (AVL9 cell migration associated)
- RNASEH2A (ribonuclease H2 subunit A)
- DEPP1 (DEPP autophagy regulator 1)
- VAPA (VAMP associated protein A)
- NIPA1 (NIPA magnesium transporter 1)
- TMEM165 (transmembrane protein 165)
- NOCT (nocturnin)
- USP33 (ubiquitin specific peptidase 33)
- GRB7 (growth factor receptor bound protein 7)
- ITGAV (integrin subunit alpha V)
- FOXM1 (forkhead box M1)
- TBC1D12 (TBC1 domain family member 12)
- AXL (AXL receptor tyrosine kinase)
- ADGRG6 (adhesion G protein-coupled receptor G6)
